Set: Phased Progressive Met Engagement GSE145850 2
Species: Homo sapiens
Database: Enrichr library RNAseq Automatic GEO Signatures Human
Study: GSE145850
Set type: genes differentially expressed between conditions of a GEO RNA-seq study

Up-regulated or higher (250):
TCP11L1, TMEM132A, FN1, TRIM36, EDEM1, DHRS2, NEURL1B, CALU, PTPRK, ANXA8L1, PIP4K2C, ADAMTS6, CD63, PMEPA1, SERPINE2, B4GALNT1, SGCB, SMURF2, AMIGO2, LAMB3, DCBLD1, ATL3, PPP2R5B, SNAI2, PAPPA2,
AHNAK2, TGFBI, DSC2, GLT8D2, WNT5A, TNC, MMP9, PXDN, TBC1D19, ITGAV, GALNT10, KCTD11, SPTBN1, FOSL2, BLZF1, FAM219A, ANKLE2, CHPF2, JUP, TRIML2, ABR, DYSF, DLC1, TGFA, CLSTN1,
FLRT2, CLDN12, FERMT1, ULBP2, ITGA2, FAM114A1, JAG1, NIBAN1, CTSZ, PPARD, ZBED2, DERL2, NMNAT2, COL4A2, DAB2, TGFB1I1, TUFT1, CGB8, KIFC3, CHST15, SPHK1, VEGFC, TRAM1, KANK4, IFIT3,
GLI2, NLRP1, IGF1R, PLEC, MYO10, ACTN1, IRAK2, KRT7, OCIAD2, MYO5A, GBP3, EPHB2, ADGRG1, BLOC1S2, GDPD5, SGPL1, SELENOM, PDPN, GOLGA3, PCDH1, SLC12A4, PRICKLE2, COL17A1, ZNF185, KIAA1549L,
B3GLCT, BNIP3L, PRR5L, FAT1, KCNJ15, PLAUR, CGB2, ARHGEF18, CD59, SERINC1, COL6A1, NAGK, ARHGAP31, RP11-456N14.6, SRPX, MMP2, HRH1, ARHGAP21, TP53I3, NT5C2, PPP1R12C, SMAD7, SPTAN1, GLIPR2, RASA3,
B3GNT2, TM4SF19, PICALM, MN1, MICAL2, PEA15, CSF1R, SCG5, FSTL3, LARP6, INAVA, ZNFX1, PDGFC, FGF1, TARS3, SEC24D, LRP12, CHST3, UGDH, TPM1, TMEM184B, NDST1, CCDC80, DRAM1, PARVA,
ZFHX3, PLEKHN1, OPTN, SLC39A14, ATP13A2, MLXIP, MEAK7, EFNB2, CYTH1, MYO7B, NEDD9, TGM2, ANGPTL4, PXDC1, ATP8B2, IQCE, PDLIM7, RABAC1, CYB5R1, TTPAL, CYLD, YIPF5, BPGM, MGLL, LBH,
EXT2, TXNDC15, IGSF3, MAGED2, USP43, SLC38A7, VGLL3, SPOCK1, P4HA2, NAV1, COL4A1, LAMA3, SH3PXD2A, CLTCL1, SEMA7A, CDYL2, TES, ARHGEF40, CSGALNACT2, CTSB, ANXA8, ALPK2, RNF24, PLAU, SANBR,
EFNA1, GPAM, FAP, FADS3, NCK2, DIXDC1, LPXN, PTPN21, CD24, TRIO, ADGRF4, LAMC2, TP53I11, CHST11, WNT9A, TBX3, ADAM19, MAP1LC3B, ZFP57, MSANTD3, CCDC9B, JPT2, PHLDB1, PIK3CD, NECAP2,
VIM, SEC31A, FRMD6, SIRPA, BASP1, ITGB6, P4HB, SLIT3, PALLD, PGM2L1, PALM2AKAP2, CDKN1A, MVP, ABTB2, SMURF1, SERPINE1, TMCC1, SMPD1, SLC46A3, TPP1, PDGFB, MMP14, PLOD2, CTB-60B18.6, PSD4

Down-regulated or lower (250):
NR4A1, TOP1, PSIP1, SNAPC5, TFB1M, PSCA, FAM162A, NEU3, IRX5, CCNA1, HES7, ANKRD13B, NUDCD2, JPH1, PEG10, RAB7B, JADE1, CAVIN2, PHF7, MPZL2, ACOX2, SRGAP3, IMPDH2, TRERF1, PPL,
GCLC, TGIF2, IGFBP2, CTC-435M10.3, CCNG1, ECSIT, ACSM3, NARS2, ADARB2, UQCRC2, PMS1, WNT10B, COBL, ADAP1, LZTS1, SLC39A10, TMEM63C, LRRC8B, PFKM, NGFR, IRX2, FAM86C2P, ALDOC, C6orf136, ANKS6,
NUDT7, ALDH3A2, FAM86B3P, OXA1L, EBPL, RAPGEFL1, ADGRL1, LGR4, MT1E, EPCAM, ETFA, NOAZFP, ABCC2, PRKCH, OSGEPL1, TGM4, FAM86B1, SLC1A3, TNIK, EREG, SPTLC3, ADAT2, MPC1, CHCHD10, CDC25B,
GPHN, PRR7, SCLY, PLA2G4A, GPM6B, CA2, TGM1, KREMEN2, RUMY4, NDUFV2P1, PTGS1, FGFR3, SEMA3A, SLC48A1, ENTPD2, MCCC2, IRX3, NCBP2AS2, RCC1, COPS8, SLC29A2, RIDA, ALDH3B2, VSNL1, BZW2,
DLK2, E2F5, DDX10, OSBP2, PIM3, AIF1L, ZMYND8, SDHAF3, NDUFV2, ANKRD22, BACC1, TUBGCP4, ALKBH2, RBMXL1, PTGES, AP1S1, NUP210, POLR2H, CITED2, MAL2, EVA1C, DHRS13, NMU, MRPS27, FBXW9,
COQ8A, MSH5, ZNF488, TMT1A, HAGHL, PDCD2L, FDXR, ECI2, DHODH, RGS2, NFS1, PCCB, ARID5B, ADORA2B, PLS1, DUSP2, FGFBP1, CAMK2B, MPP7, DCXR, HSPA4L, PECAM1, FGFR4, PER1, JRK,
P2RX5, CHEK2, CISD1, GCAT, DNAAF3, ANGEL1, GLS2, MMRN2, PTPRZ1, RP11-497H16.5, HOOK1, RASSF5, MMAB, DEPTOR, B4GALNT3, BCAN, CUTC, HMGN5, GSR, KRT13, SLC27A5, MT2A, TRMT11, FRAT2, GLUD1,
BCAM, NR4A2, C14orf93, SLC27A2, PDK4, SPRY1, RUMY3, INTS13, TTC39C, POLR1H, KIAA1958, KAZN, MXI1, RAB20, TYSND1, KLHL13, PDP2, CKMT1A, DUSP6, EPHB6, GPD1L, THOC6, TBC1D8, MIPEP, SYT12,
VGF, SMARCD2, METTL5, TRIM14, THNSL1, ACY1, INTS10, ACAT1, LPIN1, COQ9, FAM13A, SDHD, MYC, EXOSC7, ATP5MC2, SLC37A4, AVPI1, SPTSSA, DNAJC19, BCS1L, TFAP4, TMC5, ISOC1, ZNF692, SLCO4A1,
DDN, THEM6, RUMY1, PEX5, NFIX, AP1S3, FKBP5, EXOC6, LYRM7, KICS2, ING1, ARHGEF16, ASIC1, ABLIM1, LY6E, MAP3K5, SLC6A6, FOS, AMER1, IL20RA, TBC1D4, FAM81A, CMBL, ZRANB3, TRAP1
